Organism: Homo sapiens
Source: Enrichr library LINCS L1000 Chem Pert
Set type: genes differentially expressed after treatment with a drug or compound
Resource: https://clue.io/

Up-regulated or higher (171):
ABCC6 ABCF3 ACAD8 ACOX1 ADAM17 ADAM22 ADAM23 ADCYAP1 ADIPOR1 AKIRIN2-AS1 AKR1C2 AKT1 ALAS1 ALPI AMDHD2 ANGEL2 ANGPTL2 ANXA9 APLNR APOE ARHGAP12 ARHGAP28 ARHGDIA ARL4C ATP6V0A2
ATRX AURKA BAP1 BATF BBX BCL7C BEST2 BHMT2 C14orf93 C2CD2L CA12 CACNA1D CACNA1F CAMK2B CAPN1 CASQ2 CCDC144A CCL18 CCNA1 CCNA2 CCND2 CCR9 CCT6A CDK10 CDK13
CDKN2D CDS2 CEP68 CEP85 CFH CHIT1 CLPX CLU CNPPD1 COL1A1 CPNE6 CRH CRISP1 CRYGC CTNNA1 CTSS CXCR6 CYP2A7 CYP39A1 DAPK1 DCTD DDX52 DDX56 DHRS12 DLGAP1
DMTN DNMT3L DPM2 DR1 DSG2 DST DYRK2 ECEL1 EDEM3 EI24 ELAVL4 ELP4 EN2 ENSA EPB41L1 EPHA3 ERBB3 ETV2 FAS FBXO24 FRS2 FSHB FYN GADD45A GALK2
GALR2 GK GNAI3 GRK6 GRM1 GSC2 GTF2H3 H2AX H2BC4 HAB1 HLA-F-AS1 HSPH1 IDUA IFT122 IGF2R ITPR1 JAK1 KAT2B KAT8 KAZN KCNF1 KDM4C KRAS KRIT1 LETM1
LIG3 LIMCH1 MACROH2A1 MIA2 MPIG6B MXI1 NAXD NEU2 NFATC3 NFIB NFKB2 NOP14-AS1 NOTCH1 NOX4 NR2F6 NUP62 ODR4 P4HA2 PACSIN3 PID1 PKP3 PLS1 PNP PPP1R3D PPP6R1
PRPF18 PTGES PTK2B RAB3GAP2 RAD50 RASA1 RELB RMC1 SLC17A7 SNX6 SPP1 TAF1A TAF7L TIMP2 VCAM1 VWA7 YBX1 ZNF862 ZNF91 ZWILCH ZWINT

Down-regulated or lower (212):
AARSD1, AASDHPPT, ABHD17A, ACO2, ACTR5, ADCY1, ADCY2, ADCY9, ADD3, ADGRB1, ADGRE3, ADK, ADRB2, ADSL, AFF1, AGER, AGK, AIP, AKAP13, ALDOC, AMD1, ANKRD27, AP3S2, APAF1, APOBEC3G,
APPBP2, ARAP2, ARHGAP25, ARHGAP35, ARHGEF12, ARHGEF17, ARID4B, ARL6IP4, ASAH1, ASB1, ASB8, ASGR1, ASMT, ASPN, ATG2B, ATP2A3, ATP2C1, ATP5MG, ATP6V1D, ATP9A, ATXN7L1, B3GALT1, BAHD1, BAZ2A, BLCAP,
BLK, BMP4, BMP5, BMP7, BTN3A1, C2CD2, CA1, CADM4, CALHM2, CAMSAP1, CAPZB, CASP10, CCDC93, CCHCR1, CCL18, CCNP, CCNT2, CD207, CD24, CD244, CD3G, CD4, CD47, CD6, CDC14A,
CDH18, CEP57, CES3, CGA, CHD3, CHD4, CHD7, CHRNA4, CHRNG, CIRBP, CLCA1, CLINT1, CLTB, CNOT7, CNTN2, COA1, COBLL1, COL5A1, CPS1-IT1, CRB1, CROCC, CRYZ, CSNK2A1, CTRL, CTTN,
CXCR1, CYB5B, CYP1A1, CYP4A11, DAXX, DBP, DEGS1, DGCR6L, DIMT1, DIPK2B, DMP1, DNAJA2, DNAJC4, DPP4, DSCC1, DSP, DUS1L, DUSP4, EBP, EED, EFCAB14, EIF2AK1, EIF4A1, ELK4, ELMO1,
EPS8L3, ERAP1, FAM13A, FBLN2, FBRS, FBXO11, FBXO42, FGFR2, FKBP1A, FRMPD1, FRZB, FUBP1, FZD1, GABRR2, GAPDH, GAR1, GCNT1, GFI1B, GFPT1, GGCX, GLOD4, GLRX3, GNPAT, GOSR1, GPR161,
GPR25, GUCY1A2, HADHA, HEATR1, HILPDA, HLA-DMA, HLA-DRA, HLF, HLTF, IGF2R, IL1A, INF2, IQSEC3, JMJD6, JPT2, KNG1, LINC01565, LRCH1, MACF1, MNAT1, MOG, MSH6, MYL9, NPAS2, NPRL3,
NR3C1, NUSAP1, OXA1L, OXCT1, P2RY13, PCM1, PIGB, PLK1, POLD4, POP4, PPP1CA, PRR15L, PSME2, PUM2, PXMP2, RAB3GAP1, RFX5, SHB, SLC25A46, SLF2, SMNDC1, STAT5B, STK38, TAF6, TCERG1,
TCF3, TMCO1, TOX4, TPD52L2, TRAPPC6A, TRIM13, UBE3C, URI1, USP14, UTP25, VAV3, WIPF2

Gene list: CPC015 MCF7 24H-trichostatin a-10.0
